# Dimethyl fumarate_NCI-H661

Organism: Homo sapiens
Source: Harmonizome dataset Tahoe Therapeutics Tahoe 100M Perturbation Atlas
Set type: drug perturbation
Association: gene-drug perturbation associations by differential expression of gene following drug perturbation
Measurement: gene expression by RNA-seq

Dimethyl fumarate perturbation in NCI-H661 cell line (Tahoe Therapeutics)

Increased expression (100):
- PEG10 (paternally expressed 10)
- PABPC1 (poly(A) binding protein cytoplasmic 1)
- ERBB4 (erb-b2 receptor tyrosine kinase 4)
- CDH10 (cadherin 10)
- HSPD1 (heat shock protein family D (Hsp60) member 1)
- HSP90AB1 (heat shock protein 90 alpha family class B member 1)
- POTEF (POTE ankyrin domain family member F)
- GPC3 (glypican 3)
- CDH6 (cadherin 6)
- ACTG1 (actin gamma 1)
- UACA (uveal autoantigen with coiled-coil domains and ankyrin repeats)
- H1-0 (H1.0 linker histone)
- TENM3 (teneurin transmembrane protein 3)
- CENPF (centromere protein F)
- HSP90AA1 (heat shock protein 90 alpha family class A member 1)
- ITGAV (integrin subunit alpha V)
- PDGFC (platelet derived growth factor C)
- HCN1 (hyperpolarization activated cyclic nucleotide gated potassium channel 1)
- IMMP2L (inner mitochondrial membrane peptidase subunit 2)
- YES1 (YES proto-oncogene 1, Src family tyrosine kinase)
- SEMA3C (semaphorin 3C)
- CCN2 (cellular communication network factor 2)
- BAZ2A (bromodomain adjacent to zinc finger domain 2A)
- ZC3HAV1 (zinc finger CCCH-type containing, antiviral 1)
- TOP2A (DNA topoisomerase II alpha)
- BZW1 (basic leucine zipper and W2 domains 1)
- USP9X (ubiquitin specific peptidase 9 X-linked)
- EIF4G2 (eukaryotic translation initiation factor 4 gamma 2)
- GNAS (GNAS complex locus)
- MPG (N-methylpurine DNA glycosylase)
- CTNNA3 (catenin alpha 3)
- TMSB4X (thymosin beta 4 X-linked)
- EEF1A1 (eukaryotic translation elongation factor 1 alpha 1)
- GULP1 (GULP PTB domain containing engulfment adaptor 1)
- SFRP4 (secreted frizzled related protein 4)
- HNRNPA2B1 (heterogeneous nuclear ribonucleoprotein A2/B1)
- ANXA1 (annexin A1)
- SRRM2 (serine/arginine repetitive matrix 2)
- CS (citrate synthase)
- MEIS2 (Meis homeobox 2)
- METAP2 (methionyl aminopeptidase 2)
- HEY1 (hes related family bHLH transcription factor with YRPW motif 1)
- ZNF608 (zinc finger protein 608)
- CXADR (CXADR cell adhesion molecule)
- SF3B1 (splicing factor 3b subunit 1)
- PCLO (piccolo presynaptic cytomatrix protein)
- LYST (lysosomal trafficking regulator)
- ATP5F1B (ATP synthase F1 subunit beta)
- PCM1 (pericentriolar material 1)
- PARD3B (par-3 family cell polarity regulator beta)
- CBX3 (chromobox 3)
- ARHGAP15 (Rho GTPase activating protein 15)
- COTL1 (coactosin like F-actin binding protein 1)
- FER (FER tyrosine kinase)
- FAM171B (family with sequence similarity 171 member B)
- YWHAQ (tyrosine 3-monooxygenase/tryptophan 5-monooxygenase activation protein theta)
- GLO1 (glyoxalase I)
- KPNA2 (karyopherin subunit alpha 2)
- PRKDC (protein kinase, DNA-activated, catalytic subunit)
- MRPS30 (mitochondrial ribosomal protein S30)
- RFPL4B (ret finger protein like 4B)
- TMEM64 (transmembrane protein 64)
- FOXP2 (forkhead box P2)
- WDR43 (WD repeat domain 43)
- RPS2 (ribosomal protein S2)
- TUBB (tubulin beta class I)
- ACTR2 (actin related protein 2)
- PRRC2A (proline rich coiled-coil 2A)
- FIGN (fidgetin, microtubule severing factor)
- CLPX (caseinolytic mitochondrial matrix peptidase chaperone subunit X)
- TNPO1 (transportin 1)
- ANXA5 (annexin A5)
- IFIH1 (interferon induced with helicase C domain 1)
- TCEA1 (transcription elongation factor A1)
- DARS1 (aspartyl-tRNA synthetase 1)
- GALNTL6 (polypeptide N-acetylgalactosaminyltransferase like 6)
- KPNB1 (karyopherin subunit beta 1)
- MORF4L2 (mortality factor 4 like 2)
- NUCKS1 (nuclear casein kinase and cyclin dependent kinase substrate 1)
- COL1A2 (collagen type I alpha 2 chain)
- HMGCS1 (3-hydroxy-3-methylglutaryl-CoA synthase 1)
- EIF4G1 (eukaryotic translation initiation factor 4 gamma 1)
- H1-5 (H1.5 linker histone, cluster member)
- SP3 (Sp3 transcription factor)
- RBM25 (RNA binding motif protein 25)
- PAICS (phosphoribosylaminoimidazole carboxylase and phosphoribosylaminoimidazolesuccinocarboxamide synthase)
- ADGRL2 (adhesion G protein-coupled receptor L2)
- PROS1 (protein S)
- CCNA2 (cyclin A2)
- TMEM123 (transmembrane protein 123)
- RAI1 (retinoic acid induced 1)
- ZC3H12B (zinc finger CCCH-type containing 12B)
- DLX2 (distal-less homeobox 2)
- EPRS1 (glutamyl-prolyl-tRNA synthetase 1)
- HNRNPU (heterogeneous nuclear ribonucleoprotein U)
- DSTN (destrin, actin depolymerizing factor)
- POLR2B (RNA polymerase II subunit B)
- YWHAZ (tyrosine 3-monooxygenase/tryptophan 5-monooxygenase activation protein zeta)
- CITED2 (Cbp/p300 interacting transactivator with ED-rich tail 2)
- SNX6 (sorting nexin 6)

Decreased expression (100):
- TMSB10 (thymosin beta 10)
- HSPA5 (heat shock protein family A (Hsp70) member 5)
- AHNAK (AHNAK nucleoprotein)
- COL11A1 (collagen type XI alpha 1 chain)
- DYRK1A (dual specificity tyrosine phosphorylation regulated kinase 1A)
- TRIO (trio Rho guanine nucleotide exchange factor)
- HDAC9 (histone deacetylase 9)
- NTM (neurotrimin)
- SMURF2 (SMAD specific E3 ubiquitin protein ligase 2)
- FNDC3B (fibronectin type III domain containing 3B)
- UBC (ubiquitin C)
- NIPBL (NIPBL cohesin loading factor)
- MLLT10 (MLLT10 histone lysine methyltransferase DOT1L cofactor)
- ATXN2 (ataxin 2)
- WSB1 (WD repeat and SOCS box containing 1)
- CAMKMT (calmodulin-lysine N-methyltransferase)
- KDM3A (lysine demethylase 3A)
- MED13L (mediator complex subunit 13L)
- NAP1L1 (nucleosome assembly protein 1 like 1)
- MAP4K4 (mitogen-activated protein kinase kinase kinase kinase 4)
- RPS27A (ribosomal protein S27a)
- RPL23 (ribosomal protein L23)
- NPM1 (nucleophosmin 1)
- CSNK1A1 (casein kinase 1 alpha 1)
- BMPR1A (bone morphogenetic protein receptor type 1A)
- YAP1 (Yes1 associated transcriptional regulator)
- RPLP2 (ribosomal protein lateral stalk subunit P2)
- GAPDH (glyceraldehyde-3-phosphate dehydrogenase)
- PRRC2C (proline rich coiled-coil 2C)
- PGK1 (phosphoglycerate kinase 1)
- SIPA1L3 (signal induced proliferation associated 1 like 3)
- NUP58 (nucleoporin 58)
- SMG1 (SMG1 nonsense mediated mRNA decay associated PI3K related kinase)
- HMCN1 (hemicentin 1)
- NDRG1 (N-myc downstream regulated 1)
- KMT2E (lysine methyltransferase 2E (inactive))
- ASH1L (ASH1 like histone lysine methyltransferase)
- RPLP1 (ribosomal protein lateral stalk subunit P1)
- MARCHF6 (membrane associated ring-CH-type finger 6)
- GBE1 (1,4-alpha-glucan branching enzyme 1)
- OGA (O-GlcNAcase)
- FN1 (fibronectin 1)
- GNAQ (G protein subunit alpha q)
- RFX7 (regulatory factor X7)
- SMYD3 (SET and MYND domain containing 3)
- RAD51B (RAD51 paralog B)
- MYO6 (myosin VI)
- PHIP (PHIP subunit of CUL4-Ring ligase complex)
- OPHN1 (oligophrenin 1)
- VPS13B (vacuolar protein sorting 13 homolog B)
- AP3B1 (adaptor related protein complex 3 subunit beta 1)
- MACF1 (microtubule actin crosslinking factor 1)
- PTMA (prothymosin alpha)
- ANKRD33B (ankyrin repeat domain 33B)
- SF3B2 (splicing factor 3b subunit 2)
- PTPRJ (protein tyrosine phosphatase receptor type J)
- UBE2K (ubiquitin conjugating enzyme E2 K)
- PRELID2 (PRELI domain containing 2)
- CCNY (cyclin Y)
- RPL35A (ribosomal protein L35a)
- FMNL2 (formin like 2)
- RYBP (RING1 and YY1 binding protein)
- PLOD2 (procollagen-lysine,2-oxoglutarate 5-dioxygenase 2)
- RAPGEF2 (Rap guanine nucleotide exchange factor 2)
- MAP3K2 (mitogen-activated protein kinase kinase kinase 2)
- TENT2 (terminal nucleotidyltransferase 2)
- HNRNPH1 (heterogeneous nuclear ribonucleoprotein H1)
- MRTFA (myocardin related transcription factor A)
- MCTP1 (multiple C2 and transmembrane domain containing 1)
- SSBP2 (single stranded DNA binding protein 2)
- RPS8 (ribosomal protein S8)
- ZFAND3 (zinc finger AN1-type containing 3)
- QKI (QKI, KH domain containing RNA binding)
- ERO1A (endoplasmic reticulum oxidoreductase 1 alpha)
- BAIAP2L1 (BAR/IMD domain containing adaptor protein 2 like 1)
- ARID4B (AT-rich interaction domain 4B)
- STRN3 (striatin 3)
- ERBIN (erbb2 interacting protein)
- LRRFIP1 (LRR binding FLII interacting protein 1)
- MYO10 (myosin X)
- CTBP2 (C-terminal binding protein 2)
- TBL1X (transducin beta like 1 X-linked)
- UBN2 (ubinuclein 2)
- CARD16 (caspase recruitment domain family member 16)
- PICALM (phosphatidylinositol binding clathrin assembly protein)
- FTL (ferritin light chain)
- AKT3 (AKT serine/threonine kinase 3)
- BAZ1A (bromodomain adjacent to zinc finger domain 1A)
- ABCA1 (ATP binding cassette subfamily A member 1)
- FLNB (filamin B)
- HECTD1 (HECT domain E3 ubiquitin protein ligase 1)
- RERE (arginine-glutamic acid dipeptide repeats)
- SQSTM1 (sequestosome 1)
- BIRC6 (baculoviral IAP repeat containing 6)
- TANC1 (tetratricopeptide repeat, ankyrin repeat and coiled-coil containing 1)
- AGTPBP1 (ATP/GTP binding carboxypeptidase 1)
- MDM2 (MDM2 proto-oncogene)
- NEBL (nebulette)
- JARID2 (jumonji and AT-rich interaction domain containing 2)
- RPL31 (ribosomal protein L31)
